Organism: Homo sapiens
Source: Harmonizome dataset LINCS L1000 CMAP Signatures of Differentially Expressed Genes for Small Molecules
Set type: small molecule perturbation
Association: gene-small molecule associations by differential expression of gene following small molecule perturbation
Measurement: gene expression by L1000 assay

Increased expression (170):
SELENOP, SAMSN1, IL1R1, IDS, MDFIC, CD209, ASPN, HBE1, CLIC5, NT5DC2, FGFR2, SORT1, SDC2, IGFBP5, TPP1, FOXF1, HLA-DMA, ATF3, ITGB7, LDOC1, SCG5, ENPP2, AMFR, MAGEA3, OLFM4,
SLC6A8, SFRP4, FPR3, CHST1, PBX3, EPHX1, FOS, ADA2, STAB1, PTPRC, FOSB, HGF, AIF1, TMEM14B, CYTIP, PLS3, PXDN, H1-2, ALDH5A1, C7, KCNK3, CYP4B1, WT1, CADM1, DEFA4,
GPX3, ANXA4, IDH2, DKK3, STAR, MAGEA6, TUSC3, IDO1, TPM4, COL11A1, FLRT2, SERPINA1, CLEC7A, EIF5A, COL14A1, RGS1, ADH1B, ASS1, LTB, MMP9, CFB, NR4A2, CES1, CSF2RB, CXCL8,
CXCL13, TPGS2, CLEC4A, SELENBP1, BPIFA1, GPNMB, ZNF331, METRN, CCL20, SULF1, CXCL10, ADAMTS1, HLA-DPA1, PLVAP, GADD45B, HMGN4, CYBRD1, ORM1, TNFAIP3, RAB31, SPP1, RHOB, H3C10, TBX2, TIMP3,
MME, BLNK, GSN, SCNN1A, SERPINF1, TSPAN7, H2BC21, GAGE3, ID2, CDH1, LAPTM5, ROBO1, RNF130, FRZB, RGS5, PEG3, DNPH1, MXRA7, COLEC11, KRT8, RGS16, AKR7A2, PYCARD, NR4A3, MOXD1,
EGFL6, 1060P11.3, IKZF1, PSPH, COL4A5, GAS6, MXI1, NTS, ADGRF5, LITAF, IL7R, HCAR3, PSMB9, COL6A1, SCGB1A1, SFTPA2, MMP12, FGG, IGFBP2, BSG, ITM2C, NQO2, PARM1, THY1, HLA-DQA1,
HLA-DQB1, TGFBI, FN1, CD69, LAMP3, CALD1, SFTPB, SFTPC, ADD3, CD200, CD52, MAN1A1, SIK1, SMYD3, IFITM1, AHSG, VEGFA, AKR7A3, PCSK1, CCN2

Decreased expression (89):
- ABCF3 (ATP binding cassette subfamily F member 3)
- ACBD3 (acyl-CoA binding domain containing 3)
- ADO (2-aminoethanethiol dioxygenase)
- ADRB2 (adrenoceptor beta 2)
- AHNAK (AHNAK nucleoprotein)
- AKAP1 (A-kinase anchoring protein 1)
- ARMCX6 (armadillo repeat containing X-linked 6)
- ATP1B1 (ATPase Na+/K+ transporting subunit beta 1)
- AURKA (aurora kinase A)
- BLMH (bleomycin hydrolase)
- CA12 (carbonic anhydrase 12)
- CANT1 (calcium activated nucleotidase 1)
- CBR3 (carbonyl reductase 3)
- CCNA2 (cyclin A2)
- CDC25B (cell division cycle 25B)
- CDCA4 (cell division cycle associated 4)
- CX3CR1 (C-X3-C motif chemokine receptor 1)
- CXCL14 (C-X-C motif chemokine ligand 14)
- DKK1 (dickkopf Wnt signaling pathway inhibitor 1)
- DUSP4 (dual specificity phosphatase 4)
- F2RL1 (F2R like trypsin receptor 1)
- FOSL1 (FOS like 1, AP-1 transcription factor subunit)
- FSTL1 (follistatin like 1)
- HMGCS1 (3-hydroxy-3-methylglutaryl-CoA synthase 1)
- HSPA2 (heat shock protein family A (Hsp70) member 2)
- HSPA8 (heat shock protein family A (Hsp70) member 8)
- ITGA6 (integrin subunit alpha 6)
- KANK1 (KN motif and ankyrin repeat domains 1)
- KCNN4 (potassium calcium-activated channel subfamily N member 4)
- KEAP1 (kelch like ECH associated protein 1)
- KIF14 (kinesin family member 14)
- KRT10 (keratin 10)
- LBR (lamin B receptor)
- MAPK6 (mitogen-activated protein kinase 6)
- MELK (maternal embryonic leucine zipper kinase)
- MGLL (monoglyceride lipase)
- MRPS30 (mitochondrial ribosomal protein S30)
- MYBPC1 (myosin binding protein C1)
- NCOA6 (nuclear receptor coactivator 6)
- NMI (N-myc and STAT interactor)
- NOP56 (NOP56 ribonucleoprotein)
- NOTCH2 (notch receptor 2)
- NRIP1 (nuclear receptor interacting protein 1)
- NSFL1C (NSFL1 cofactor)
- NUP62 (nucleoporin 62)
- OXTR (oxytocin receptor)
- PARP2 (poly(ADP-ribose) polymerase 2)
- PCNA (proliferating cell nuclear antigen)
- PIP (prolactin induced protein)
- PLAAT3 (phospholipase A and acyltransferase 3)
- PLK1 (polo like kinase 1)
- PROM1 (prominin 1)
- RAB4A (RAB4A, member RAS oncogene family)
- RAE1 (ribonucleic acid export 1)
- RBPMS (RNA binding protein, mRNA processing factor)
- RGS2 (regulator of G protein signaling 2)
- RIN2 (Ras and Rab interactor 2)
- RPL36AL (ribosomal protein L36a like)
- SCEL (sciellin)
- SCGB2A2 (secretoglobin family 2A member 2)
- SERPINB5 (serpin family B member 5)
- SLC16A3 (solute carrier family 16 member 3)
- SLC1A1 (solute carrier family 1 member 1)
- SLC7A1 (solute carrier family 7 member 1)
- SNRPB (small nuclear ribonucleoprotein polypeptides B and B1)
- SNRPB2 (small nuclear ribonucleoprotein polypeptide B2)
- SNX11 (sorting nexin 11)
- SPRR1A (small proline rich protein 1A)
- SUV39H1 (SUV39H1 histone lysine methyltransferase)
- SYNCRIP (synaptotagmin binding cytoplasmic RNA interacting protein)
- TCERG1 (transcription elongation regulator 1)
- TCN1 (transcobalamin 1)
- TJP2 (tight junction protein 2)
- TLE1 (TLE family member 1, transcriptional corepressor)
- TMEM97 (transmembrane protein 97)
- TMX4 (thioredoxin related transmembrane protein 4)
- TOMM70 (translocase of outer mitochondrial membrane 70)
- TRAPPC3 (trafficking protein particle complex subunit 3)
- TUBB4B (tubulin beta 4B class IVb)
- TXLNA (taxilin alpha)
- UBAP2 (ubiquitin associated protein 2)
- UBE2C (ubiquitin conjugating enzyme E2 C)
- USP1 (ubiquitin specific peptidase 1)
- USP22 (ubiquitin specific peptidase 22)
- USP7 (ubiquitin specific peptidase 7)
- VAPA (VAMP associated protein A)
- YTHDF1 (YTH N6-methyladenosine RNA binding protein F1)
- ZNF185 (zinc finger protein 185 with LIM domain)
- ZNF22 (zinc finger protein 22)

Set: BRD-K92571446_WZ-3105_PC3_24_h_3.33_um
